Organism: Homo sapiens
Source: Enrichr library LINCS L1000 Chem Pert Consensus Sigs
Set type: genes differentially expressed after treatment with a drug or compound
Resource: https://maayanlab.cloud/sigcom-lincs/#/Download

Up-regulated or higher (247):
EGF, POLR2I, NADK, BHLHE41, SFRP4, GRIA2, LILRB2, UBQLN2, MLF1, HOXC6, LAMP5, LRIG1, SMAD1, TSPAN13, CLDN8, MAP7, RAB4A, CCNG1, UGT2B28, PIP, LXN, THY1, EFHC1, FTH1, CHL1,
CDC45, PPP1R1A, CD1E, RBM47, PPP2R3C, ENAH, LPAR6, ATP6V1D, ESR1, MNS1, PARP2, SOSTDC1, COL18A1, TPST2, FARP1, GCA, SLC22A5, TNFRSF14, KYNU, ZNF512B, ASPN, CSNK2A2, FBXL5, ZBTB18, RESF1,
MAFB, ABCC4, RAPGEF2, RGS5, IVNS1ABP, CA12, CHST15, MTERF3, CDK2AP1, PLBD1, CCNF, COL15A1, AKAP7, LEF1, JCHAIN, IL6R, GPX7, GALNT3, PRKAR2B, NFATC1, MMP9, POU2AF1, MAP3K5, SESN1, GREM1,
LY86, CD4, LTF, PLCB1, TSPYL1, PLEKHA5, MYH10, HLA-DQB1, EGR3, RAI14, MS4A6A, KIAA0753, EEF1A2, GRAMD1C, GDF15, RNF11, MSLN, PARM1, FBXL12, MDK, TMEM243, SKAP2, PDZK1IP1, GAS6, QPCT,
KCTD12, FGL2, RNH1, ALOX5, TBPL1, EXOSC4, CDC42EP3, KLF10, VCAN, EMCN, ARHGEF10, SLC1A1, RAB31, WFDC2, SAMM50, THOC5, PANK2, ICAM2, CNOT4, CRIP2, ATG3, OGFOD3, FASTKD5, WSB2, AEBP1,
CHST1, RRM2, SALL1, ZNF423, PUDP, EIF5, GUCY1A1, TOB1, COPS7A, CLEC4A, LIPT1, CYBA, SGK1, CENPU, PLXNB2, NCOA1, TRIP13, CXCL12, PRKD3, ALDH1A2, SOX17, TRA2A, LMO2, LY96, TRIM8,
PRKCD, CCL2, EML1, KCNN2, VCAM1, MICALL1, UBR7, EYA2, TBX2, CD1C, SPRED2, MX1, SATB2, PLCL2, PLK2, SH3TC1, LGALS2, GREB1, SLC44A4, NUP50, UBL3, ACVR1B, TPPP3, LYZ, ASRGL1,
PDGFRL, SERPINE2, SPON1, FGFR2, SCG2, CD200, HMGCS2, MYBL2, CTBP2, GLB1L2, MFAP3L, CCL21, MCM5, USP6NL, ZNF467, TCL1A, CHRNA3, COL6A2, NLGN4X, MYLK, CYBB, CNPY3, GNMT, SP3, CBX6,
SULF1, VLDLR, ENPP2, FAR2, ADAMTS1, ADGRE5, IPO13, PRR15L, SERPINA1, CXCL8, RCBTB2, RFC5, PLCL1, CLEC7A, GPATCH2, NCAM1, HCK, SORBS2, CHN1, NACC2, FUCA1, INPP5F, PDLIM4, GNG11, STUB1,
SFTPA2, HOMER1, GUCY1B1, CD93, PODXL, FOXM1, SORL1, NPY, ZSCAN18, B3GNT2, DLC1, VPS28, HAT1, MZT2A, SCGB2A1, SHC1, EVI2A, CADM1, MSRB1, ASPH, GALC, ICA1

Down-regulated or lower (248):
A2M, ABCA8, ABCC3, ABLIM1, ACTA1, ACTB, ADGRG2, ADH1B, ADIPOQ, ADIRF, ADK, ADORA2B, AGTR1, AHNAK, AKR1B1, ANG, ANXA10, ANXA3, ANXA6, AOPEP, AOX1, APH1A, APOD, AREG, ARL6IP1,
ASNS, ASS1, ATP5PD, AVIL, AZU1, BAG3, BASP1, BCHE, BEX1, BTG1, C1QB, CACNA2D2, CAMK2N1, CANT1, CCND2, CD55, CDH17, CDH18, CDK6, CDKN1A, CDO1, CEACAM6, CES2, CFD, CGA,
CHIC2, CHMP4A, CHP1, COL2A1, COL9A2, COPA, CPS1, CRABP2, CRCT1, CREB3L2, CREM, CRYBG1, CST6, CXADR, CXCL14, CYP1A1, CYP26B1, CYP39A1, CYP3A4, DCLK1, DDX3Y, DEFA5, DNAJA3, DNAJB6, DSC3,
DSG3, DSP, DUOX2, DYNLT3, EBI3, ELANE, ENC1, EPS8L2, EREG, ETV1, EXOC7, F3, FABP4, FABP5, FBN2, FCGBP, FTL, GABRP, GALNT10, GANAB, GGA3, GGH, GLO1, GNE, GNL3L,
GPM6A, GPRC5A, GPSM2, GRB2, HADHB, HAMP, HBP1, HK2, HMG20B, HMOX1, HOPX, HSPA13, HYAL1, INSIG1, INSIG2, ITGB4, ITPR3, JAG1, JPT1, KCNN4, KDSR, KIF21B, KLF5, KLF9, KLHDC2,
KLK10, KRT1, KRT14, KRT16, KRT17, KRT5, KRT6A, KRT6B, KRT81, LGALS1, LGALS3BP, LLGL2, LPL, LRRC37A3, LYPD3, LYVE1, MAB21L1, MACF1, MDH1, MGLL, MGST3, MNAT1, MRPL58, MRPS16, MT1E,
MT1F, MT1G, MT1H, MT1HL1, MT1X, MT2A, MUC2, MXRA7, MYOT, NAV2, NDRG2, NEBL, NEUROD1, NFAT5, NFATC3, NHERF1, NMU, NPC1, NPIPB3, NPR3, NR1D2, NRN1, NUP85, OASL, OLFM4,
PBX1, PCSK6, PDGFRA, PEG3, PHLDA1, PI3, PLA2G2A, PMP22, PPA1, PPL, PRDX1, PRSS21, PRSS8, PRTN3, PSG5, PTGES, PTX3, RAP2A, RGS16, RNASE2, RPN2, S100A14, S100A2, S100A3, S100A7,
S100P, SCD, SCRG1, SELE, SERPINA3, SERPINB1, SERPINB2, SERPINB3, SERPINB5, SERPINB7, SGCE, SIX1, SLC12A2, SLC16A1, SLC16A7, SLC2A1, SLC7A5, SLCO4A1, SLN, SNAI2, SNX7, SOX9, SPIN1, SPINK2, SPINK4,
SPRR1B, STK26, SYT1, TANC2, TCN1, TENT5A, TF, TFAP2A, TFPI, TIMP1, TIMP3, TIMP4, TLR4, TM4SF1, TMEM45A, TOX3, TUBB2A, UBR4, VSIG4, WIPI1, ZFP36, ZIC1, ZNF750

Set: Zacopride
